CPC013 VCAP 24H-hy-11008-10.0
Homo sapiens, Enrichr library LINCS L1000 Chem Pert

Set type: genes differentially expressed after treatment with a drug or compound
Resource: https://clue.io/

Up-regulated or higher (28):
- ACSL5 (acyl-CoA synthetase long chain family member 5)
- ADAMTS2 (ADAM metallopeptidase with thrombospondin type 1 motif 2)
- ADGRB3 (adhesion G protein-coupled receptor B3)
- AKT1 (AKT serine/threonine kinase 1)
- ALDH6A1 (aldehyde dehydrogenase 6 family member A1)
- ART3 (ADP-ribosyltransferase 3 (inactive))
- BLNK (B cell linker)
- BMP2K (BMP2 inducible kinase)
- BNIP3L (BCL2 interacting protein 3 like)
- C9 (complement C9)
- CCL5 (C-C motif chemokine ligand 5)
- CD3E (CD3 epsilon subunit of T-cell receptor complex)
- CEP97 (centrosomal protein 97)
- CLDN18 (claudin 18)
- CMA1 (chymase 1)
- CROCC (ciliary rootlet coiled-coil, rootletin)
- CYP1A1 (cytochrome P450 family 1 subfamily A member 1)
- EVA1B (eva-1 homolog B)
- GOLPH3L (golgi phosphoprotein 3 like)
- GPATCH8 (G-patch domain containing 8)
- H3C8 (H3 clustered histone 8)
- IKBKB (inhibitor of nuclear factor kappa B kinase subunit beta)
- KYAT3 (kynurenine aminotransferase 3)
- MISP (mitotic spindle positioning)
- MLLT11 (MLLT11 transcription factor 7 cofactor)
- P4HTM (prolyl 4-hydroxylase, transmembrane)
- PRKACA (protein kinase cAMP-activated catalytic subunit alpha)
- SCP2 (sterol carrier protein 2)

Down-regulated or lower (34):
- ADCY9 (adenylate cyclase 9)
- ADRA2A (adrenoceptor alpha 2A)
- BAG3 (BAG cochaperone 3)
- CACNB2 (calcium voltage-gated channel auxiliary subunit beta 2)
- CALU (calumenin)
- CAPRIN1 (cell cycle associated protein 1)
- CASP1 (caspase 1)
- CUL9 (cullin 9)
- FRMPD4 (FERM and PDZ domain containing 4)
- HSPG2 (heparan sulfate proteoglycan 2)
- IER3IP1 (immediate early response 3 interacting protein 1)
- IFNAR1 (interferon alpha and beta receptor subunit 1)
- IL22RA1 (interleukin 22 receptor subunit alpha 1)
- IQSEC3 (IQ motif and Sec7 domain ArfGEF 3)
- ITGA5 (integrin subunit alpha 5)
- ITGA6 (integrin subunit alpha 6)
- KCNQ2 (potassium voltage-gated channel subfamily Q member 2)
- LPCAT4 (lysophosphatidylcholine acyltransferase 4)
- NOX4 (NADPH oxidase 4)
- NPEPL1 (aminopeptidase like 1)
- PKLR (pyruvate kinase L/R)
- PPP1R14B (protein phosphatase 1 regulatory inhibitor subunit 14B)
- PPP2R5B (protein phosphatase 2 regulatory subunit B'beta)
- PRDM5 (PR/SET domain 5)
- PRKCI (protein kinase C iota)
- REEP4 (receptor accessory protein 4)
- RPA1 (replication protein A1)
- RREB1 (ras responsive element binding protein 1)
- TAX1BP1 (Tax1 binding protein 1)
- TCF12 (transcription factor 12)
- TGFBR2 (transforming growth factor beta receptor 2)
- TGM2 (transglutaminase 2)
- TM9SF2 (transmembrane 9 superfamily member 2)
- WNT7A (Wnt family member 7A)
